Organism: Homo sapiens
Source: Harmonizome dataset Tahoe Therapeutics Tahoe 100M Perturbation Atlas
Set type: drug perturbation
Association: gene-drug perturbation associations by differential expression of gene following drug perturbation
Measurement: gene expression by RNA-seq

Increased expression (100):
- BCL2L1 (BCL2 like 1)
- KRT6A (keratin 6A)
- ARRDC3 (arrestin domain containing 3)
- TNFRSF10D (TNF receptor superfamily member 10d)
- ANKRD33B (ankyrin repeat domain 33B)
- NUP58 (nucleoporin 58)
- STAT3 (signal transducer and activator of transcription 3)
- CTNND1 (catenin delta 1)
- IGF2 (insulin like growth factor 2)
- ARL6IP1 (ARL6 interacting reticulophagy regulator 1)
- ANLN (anillin, actin binding protein)
- DHRS3 (dehydrogenase/reductase 3)
- FHIP1A (FHF complex subunit HOOK interacting protein 1A)
- POLR2A (RNA polymerase II subunit A)
- YWHAG (tyrosine 3-monooxygenase/tryptophan 5-monooxygenase activation protein gamma)
- SUCO (SUN domain containing ossification factor)
- PDK3 (pyruvate dehydrogenase kinase 3)
- PLAT (plasminogen activator, tissue type)
- TOP2A (DNA topoisomerase II alpha)
- ADAM17 (ADAM metallopeptidase domain 17)
- APP (amyloid beta precursor protein)
- RNF145 (ring finger protein 145)
- PLK2 (polo like kinase 2)
- KDM6A (lysine demethylase 6A)
- RAB6A (RAB6A, member RAS oncogene family)
- ITCH (itchy E3 ubiquitin protein ligase)
- MED15 (mediator complex subunit 15)
- LUC7L3 (LUC7 like 3 pre-mRNA splicing factor)
- SLC45A4 (solute carrier family 45 member 4)
- PCBP2 (poly(rC) binding protein 2)
- KLF7 (KLF transcription factor 7)
- PLEKHA1 (pleckstrin homology domain containing A1)
- TMEM41B (transmembrane protein 41B)
- NFAT5 (nuclear factor of activated T cells 5)
- ACBD3 (acyl-CoA binding domain containing 3)
- MXI1 (MAX interactor 1, dimerization protein)
- MORF4L2 (mortality factor 4 like 2)
- SREBF2 (sterol regulatory element binding transcription factor 2)
- ARGLU1 (arginine and glutamate rich 1)
- ARL5B (ARF like GTPase 5B)
- RAB8B (RAB8B, member RAS oncogene family)
- NUAK2 (NUAK family kinase 2)
- MUC5AC (mucin 5AC, oligomeric mucus/gel-forming)
- ALDH3A1 (aldehyde dehydrogenase 3 family member A1)
- ITGB1 (integrin subunit beta 1)
- SERINC1 (serine incorporator 1)
- HYCC2 (hyccin PI4KA lipid kinase complex subunit 2)
- RBPJ (recombination signal binding protein for immunoglobulin kappa J region)
- SRP54 (signal recognition particle 54)
- ARID1A (AT-rich interaction domain 1A)
- CTTNBP2NL (CTTNBP2 N-terminal like)
- UBAP2L (ubiquitin associated protein 2 like)
- ARFGAP1 (ARF GTPase activating protein 1)
- PDGFA (platelet derived growth factor subunit A)
- FLOT1 (flotillin 1)
- PLPP1 (phospholipid phosphatase 1)
- DGKD (diacylglycerol kinase delta)
- HIF1A (hypoxia inducible factor 1 subunit alpha)
- LIMA1 (LIM domain and actin binding 1)
- PHC3 (polyhomeotic homolog 3)
- TOB1 (transducer of ERBB2, 1)
- HELZ (helicase with zinc finger)
- GATA6 (GATA binding protein 6)
- CCNL1 (cyclin L1)
- INPP5A (inositol polyphosphate-5-phosphatase A)
- BTBD10 (BTB domain containing 10)
- SREK1 (splicing regulatory glutamic acid and lysine rich protein 1)
- MINK1 (misshapen like kinase 1)
- YWHAQ (tyrosine 3-monooxygenase/tryptophan 5-monooxygenase activation protein theta)
- ELP2 (elongator acetyltransferase complex subunit 2)
- TMEM39A (transmembrane protein 39A)
- ATP6AP2 (ATPase H+ transporting accessory protein 2)
- PHF21A (PHD finger protein 21A)
- RNF19B (ring finger protein 19B)
- NCOA3 (nuclear receptor coactivator 3)
- SURF4 (surfeit 4)
- RIPK4 (receptor interacting serine/threonine kinase 4)
- FBXO42 (F-box protein 42)
- C1D (C1D nuclear receptor corepressor)
- PRKRIP1 (PRKR interacting protein 1)
- ZNF654 (zinc finger protein 654)
- RNMT (RNA guanine-7 methyltransferase)
- SAMD8 (sterile alpha motif domain containing 8)
- WDR45B (WD repeat domain 45B)
- NGLY1 (N-glycanase 1)
- SFXN1 (sideroflexin 1)
- TNKS2 (tankyrase 2)
- VIRMA (vir like m6A methyltransferase associated)
- TM9SF2 (transmembrane 9 superfamily member 2)
- RSRP1 (arginine and serine rich protein 1)
- PEX3 (peroxisomal biogenesis factor 3)
- HERC3 (HECT and RLD domain containing E3 ubiquitin protein ligase 3)
- AHDC1 (AT-hook DNA binding motif containing 1)
- FBXL3 (F-box and leucine rich repeat protein 3)
- SEPTIN9 (septin 9)
- CAPRIN1 (cell cycle associated protein 1)
- DDB2 (damage specific DNA binding protein 2)
- CYLD (CYLD lysine 63 deubiquitinase)
- PPP1R15B (protein phosphatase 1 regulatory subunit 15B)
- PSTPIP2 (proline-serine-threonine phosphatase interacting protein 2)

Decreased expression (100):
- CD55 (CD55 molecule (Cromer blood group))
- TIMP3 (TIMP metallopeptidase inhibitor 3)
- IL1RAPL1 (interleukin 1 receptor accessory protein like 1)
- LMO7 (LIM domain 7)
- DPYD (dihydropyrimidine dehydrogenase)
- GAPDH (glyceraldehyde-3-phosphate dehydrogenase)
- MTSS1 (MTSS I-BAR domain containing 1)
- PDE4D (phosphodiesterase 4D)
- AHNAK (AHNAK nucleoprotein)
- TPT1 (tumor protein, translationally-controlled 1)
- CD44 (CD44 molecule (IN blood group))
- SLC35F3 (solute carrier family 35 member F3)
- KCNMA1 (potassium calcium-activated channel subfamily M alpha 1)
- PALM2AKAP2 (PALM2 and AKAP2 fusion)
- LOC112694756 (uncharaterized LOC112694756)
- CAV1 (caveolin 1)
- RAI14 (retinoic acid induced 14)
- TRIO (trio Rho guanine nucleotide exchange factor)
- ALCAM (activated leukocyte cell adhesion molecule)
- PSD3 (pleckstrin and Sec7 domain containing 3)
- PDLIM5 (PDZ and LIM domain 5)
- HSPA5 (heat shock protein family A (Hsp70) member 5)
- EXT1 (exostosin glycosyltransferase 1)
- RPS6 (ribosomal protein S6)
- SULF2 (sulfatase 2)
- CDK6 (cyclin dependent kinase 6)
- STC1 (stanniocalcin 1)
- HSP90B1 (heat shock protein 90 beta family member 1)
- RABGAP1L (RAB GTPase activating protein 1 like)
- PGK1 (phosphoglycerate kinase 1)
- RASAL2 (RAS protein activator like 2)
- MACF1 (microtubule actin crosslinking factor 1)
- B2M (beta-2-microglobulin)
- ASPH (aspartate beta-hydroxylase)
- ANXA2 (annexin A2)
- MYOF (myoferlin)
- HERC4 (HECT and RLD domain containing E3 ubiquitin protein ligase 4)
- LDHA (lactate dehydrogenase A)
- PALLD (palladin, cytoskeletal associated protein)
- PRSS23 (serine protease 23)
- RPS21 (ribosomal protein S21)
- TMSB10 (thymosin beta 10)
- RPLP1 (ribosomal protein lateral stalk subunit P1)
- HMGA2 (high mobility group AT-hook 2)
- S100A10 (S100 calcium binding protein A10)
- LRRFIP1 (LRR binding FLII interacting protein 1)
- SULF1 (sulfatase 1)
- HSP90AA1 (heat shock protein 90 alpha family class A member 1)
- HSPG2 (heparan sulfate proteoglycan 2)
- PTK2 (protein tyrosine kinase 2)
- ST3GAL6 (ST3 beta-galactoside alpha-2,3-sialyltransferase 6)
- KLF5 (KLF transcription factor 5)
- EFNA5 (ephrin A5)
- MECOM (MDS1 and EVI1 complex locus)
- ENO1 (enolase 1)
- TMSB4X (thymosin beta 4 X-linked)
- HLA-B (major histocompatibility complex, class I, B)
- DDX60L (DExD/H-box 60 like)
- ATP1B1 (ATPase Na+/K+ transporting subunit beta 1)
- ANO1 (anoctamin 1)
- ZMYND8 (zinc finger MYND-type containing 8)
- ABI3BP (ABI family member 3 binding protein)
- EMP1 (epithelial membrane protein 1)
- NDRG1 (N-myc downstream regulated 1)
- ZSWIM6 (zinc finger SWIM-type containing 6)
- ASAP1 (ArfGAP with SH3 domain, ankyrin repeat and PH domain 1)
- RPL11 (ribosomal protein L11)
- ABL2 (ABL proto-oncogene 2, non-receptor tyrosine kinase)
- ZC3HAV1 (zinc finger CCCH-type containing, antiviral 1)
- H1-0 (H1.0 linker histone)
- FTH1 (ferritin heavy chain 1)
- HIVEP3 (HIVEP zinc finger 3)
- RPS24 (ribosomal protein S24)
- AKAP13 (A-kinase anchoring protein 13)
- UTRN (utrophin)
- SAMD9 (sterile alpha motif domain containing 9)
- RIGI (RNA sensor RIG-I)
- RPLP2 (ribosomal protein lateral stalk subunit P2)
- RPS8 (ribosomal protein S8)
- PLS3 (plastin 3)
- RPL37 (ribosomal protein L37)
- JMJD1C (jumonji domain containing 1C)
- FOXP1 (forkhead box P1)
- EIF4G3 (eukaryotic translation initiation factor 4 gamma 3)
- CALB1 (calbindin 1)
- RPS25 (ribosomal protein S25)
- LAMC2 (laminin subunit gamma 2)
- GBE1 (1,4-alpha-glucan branching enzyme 1)
- GRB10 (growth factor receptor bound protein 10)
- ANXA1 (annexin A1)
- ADAMTS6 (ADAM metallopeptidase with thrombospondin type 1 motif 6)
- GNAS (GNAS complex locus)
- INTS6 (integrator complex subunit 6)
- RPL35A (ribosomal protein L35a)
- ACTN4 (actinin alpha 4)
- THSD4 (thrombospondin type 1 domain containing 4)
- GNB1 (G protein subunit beta 1)
- RAD51B (RAD51 paralog B)
- YWHAB (tyrosine 3-monooxygenase/tryptophan 5-monooxygenase activation protein beta)
- FUT8 (fucosyltransferase 8)

Set: Econazole_Hs 766T
Econazole perturbation in Hs 766T cell line (Tahoe Therapeutics)
